Gene set: BB-73-OX38_0.1uM
Species: Homo sapiens
Database: Harmonizome dataset NIBR DRUG-seq U2OS MoA Box Gene Expression Profiles
Description: Dose=0.1uM, R-1663, Known FactorXa inhibitor targeting F10 (Novartis, 24849206)
Link: https://pubchem.ncbi.nlm.nih.gov/compound/24849206
Set type: drug perturbation
Association: gene-drug perturbation associations by differential expression of gene following drug perturbation
Measurement: gene expression by RNA-seq

Increased expression (1):
- CSNK2B (casein kinase 2 beta)
